CPC014 A549 24H-BRD-K88569143-10.0
Homo sapiens, Enrichr library LINCS L1000 Chem Pert

Set type: genes differentially expressed after treatment with a drug or compound
Resource: https://clue.io/

Up-regulated or higher (83):
ADRA1A, AKR1B1, ANXA2P1, ARHGAP19, ARHGAP33, ARHGAP35, ARHGEF3, ARID4B, ATP2B1, ATP8A1, B9D2, BAHCC1, BATF, CAPZA2, CCHCR1, CCP110, DNAJC6, DPT, EHD2, EN1, GAPDH, GNAT1, HEBP1, HINT1, HK1,
HLF, HLTF, HNRNPA3, HTR5A, IDH3B, IGF1R, IGHM, IL16, IL22RA1, IPO9, IVD, JPT2, KCNMA1, KIAA0509, KLHL20, LDB3, LMO4, MAP4K5, MAPKBP1, MOCS2, MTMR4, NABP1, NPAS2, NPTN, OLFML2B,
OR7E47P, ORC1, P2RY2, PKLR, PPFIBP2, PPIA, PPP1R17, PRNP, PROM1, PRUNE1, PTGDR, RADX, REEP4, SIGLEC8, SLC29A1, SLC35F2, STK38, TAF6, TALDO1, TANC2, TCF12, TCP10L3, TM4SF1, TM6SF1, TM9SF1,
TMPRSS3, TNFAIP8, TSPAN4, VAMP2, WNT7A, WSB2, YME1L1, ZNF329

Down-regulated or lower (76):
ABCA6 ACKR4 ADAMTS9 ADGRB3 ADIPOR2 AGL AKR1A1 ALDH18A1 ALDH3A2 AOX1 API5 ARG2 ARMH3 ATF4 ATXN7L1 B4GALT3 BABAM2 BCAT2 BRCA2 CALM1 CALM3 CASP10 CBLL1 CCDC85B CCHCR1
CCNC CD3E CD47 CD8B CDC14B CEBPD CELF2 CIB2 CLN3 CLNS1A CRTC3 CRY2 CTSS CYP3A43 CYTL1 DCAF6 DIAPH1 DMRT1 DUSP7 EPAS1 EPHA3 EPHB2 EYA2 FAM120A FAM131B
FAM184A FGA FN1 FOXG1 GAPVD1 GAR1 GNA11 GNG5 GPRASP3 HPRT1 KAZN LINC03124 MISP NR1H2 RSU1 SCARB1 SHB SLC25A14 THAP11 TNFRSF21 TOR1A TPD52L2 TRIB1 USP14 UTP25
ZMIZ1
